Organism: Homo sapiens
Source: Harmonizome dataset Tahoe Therapeutics Tahoe 100M Perturbation Atlas
Set type: drug perturbation
Association: gene-drug perturbation associations by differential expression of gene following drug perturbation
Measurement: gene expression by RNA-seq

Increased expression (100):
IGFBP3, LDHA, ANXA2, DSCAM, PTMA, ENO1, NPM1, ANXA1, CANX, POTEF, TXNRD1, HSP90AB1, MAP1B, AHNAK, MBNL2, ACTG1, ZSWIM6, P4HA1, DST, APLP2, MAP3K20, CALR, SEMA3C, EEF2, PLOD2,
ENO2, HILPDA, HSPA5, HIVEP2, PABPC1, RPL4, MYOF, RNF213, HNRNPU, CLIP1, PPP1R15A, UBC, PHLDB2, EIF4B, SPTAN1, TXNIP, EIF4A1, EIF1, MYH9, BZW1, HDLBP, BNIP3, SLC7A11, PHF3, NR4A3,
MYL6, PKM, INTS6, FNIP1, ABL2, UBR4, GBE1, NAMPT, ARIH1, SQSTM1, PTEN, CEP250, ATP2B1, INSIG1, PCBP2, TNFAIP3, SET, HNRNPR, WWOX, CREBBP, ATP1B3, SIK3, ANP32A, JMJD1C, AFDN,
NEK1, STAT3, ERGIC3, ATP1B1, IQGAP1, AHR, TOP2B, DMXL1, LRBA, LATS2, NR3C1, MTHFD1L, PALS1, SNRNP200, SOD2, PEAK1, UTRN, YBX1, TRIO, ARCN1, CUX1, MDM2, CREBRF, YWHAG, SFTPA2

Decreased expression (100):
- PALM2AKAP2 (PALM2 and AKAP2 fusion)
- ITGA2 (integrin subunit alpha 2)
- MT2A (metallothionein 2A)
- PITPNC1 (phosphatidylinositol transfer protein cytoplasmic 1)
- FMNL2 (formin like 2)
- TAF1D (TATA-box binding protein associated factor, RNA polymerase I subunit D)
- MACF1 (microtubule actin crosslinking factor 1)
- THSD4 (thrombospondin type 1 domain containing 4)
- FNDC3B (fibronectin type III domain containing 3B)
- NF1 (neurofibromin 1)
- NT5E (5'-nucleotidase ecto)
- BIRC3 (baculoviral IAP repeat containing 3)
- SNX14 (sorting nexin 14)
- MCTP1 (multiple C2 and transmembrane domain containing 1)
- CD44 (CD44 molecule (IN blood group))
- AKAP13 (A-kinase anchoring protein 13)
- TAS2R14 (taste 2 receptor member 14)
- AKAP12 (A-kinase anchoring protein 12)
- CDCP1 (CUB domain containing protein 1)
- TBC1D8 (TBC1 domain family member 8)
- PDE8A (phosphodiesterase 8A)
- FLNB (filamin B)
- AGAP1 (ArfGAP with GTPase domain, ankyrin repeat and PH domain 1)
- GOLGA4 (golgin A4)
- TMSB10 (thymosin beta 10)
- DOCK4 (dedicator of cytokinesis 4)
- ITGB1 (integrin subunit beta 1)
- MAP3K5 (mitogen-activated protein kinase kinase kinase 5)
- DNER (delta/notch like EGF repeat containing)
- ZC3HAV1 (zinc finger CCCH-type containing, antiviral 1)
- RICTOR (RPTOR independent companion of MTOR complex 2)
- RBM39 (RNA binding motif protein 39)
- PPFIBP1 (PPFIB scaffold protein 1)
- YBX3 (Y-box binding protein 3)
- TM4SF1 (transmembrane 4 L six family member 1)
- MAPKAP1 (MAPK associated protein 1)
- OSMR (oncostatin M receptor)
- SPAG9 (sperm associated antigen 9)
- UACA (uveal autoantigen with coiled-coil domains and ankyrin repeats)
- HMGA2 (high mobility group AT-hook 2)
- ATG7 (autophagy related 7)
- ETV1 (ETS variant transcription factor 1)
- SLC4A7 (solute carrier family 4 member 7)
- PDE4D (phosphodiesterase 4D)
- CALM1 (calmodulin 1)
- IGF2BP2 (insulin like growth factor 2 mRNA binding protein 2)
- PNISR (PNN interacting serine and arginine rich protein)
- SLC25A37 (solute carrier family 25 member 37)
- RIGI (RNA sensor RIG-I)
- AKAP10 (A-kinase anchoring protein 10)
- TPX2 (TPX2 microtubule nucleation factor)
- RIN2 (Ras and Rab interactor 2)
- VIM (vimentin)
- TPT1 (tumor protein, translationally-controlled 1)
- MBNL1 (muscleblind like splicing regulator 1)
- RAB7A (RAB7A, member RAS oncogene family)
- ANGPTL4 (angiopoietin like 4)
- ASPH (aspartate beta-hydroxylase)
- TNRC18 (trinucleotide repeat containing 18)
- CEP170 (centrosomal protein 170)
- SEMA3A (semaphorin 3A)
- CDKAL1 (CDKAL1 threonylcarbamoyladenosine tRNA methylthiotransferase)
- NAV2 (neuron navigator 2)
- LUC7L3 (LUC7 like 3 pre-mRNA splicing factor)
- NUFIP2 (nuclear FMR1 interacting protein 2)
- ETV5 (ETS variant transcription factor 5)
- DTNA (dystrobrevin alpha)
- ACER3 (alkaline ceramidase 3)
- PBX3 (PBX homeobox 3)
- TRPC4AP (transient receptor potential cation channel subfamily C member 4 associated protein)
- CBFA2T2 (CBFA2/RUNX1 partner transcriptional co-repressor 2)
- EIF5B (eukaryotic translation initiation factor 5B)
- HJURP (Holliday junction recognition protein)
- PTPN12 (protein tyrosine phosphatase non-receptor type 12)
- SPRY4 (sprouty RTK signaling antagonist 4)
- MED17 (mediator complex subunit 17)
- SMYD3 (SET and MYND domain containing 3)
- RABGEF1 (RAB guanine nucleotide exchange factor 1)
- LRCH3 (leucine rich repeats and calponin homology domain containing 3)
- SDCCAG8 (SHH signaling and ciliogenesis regulator SDCCAG8)
- SIPA1L3 (signal induced proliferation associated 1 like 3)
- CHD1 (chromodomain helicase DNA binding protein 1)
- SETX (senataxin)
- STXBP1 (syntaxin binding protein 1)
- PHC2 (polyhomeotic homolog 2)
- NKTR (natural killer cell triggering receptor)
- ZFAND6 (zinc finger AN1-type containing 6)
- PTBP2 (polypyrimidine tract binding protein 2)
- GNAS (GNAS complex locus)
- ERRFI1 (ERBB receptor feedback inhibitor 1)
- EFL1 (elongation factor like GTPase 1)
- IGF2 (insulin like growth factor 2)
- SETD5 (SET domain containing 5)
- UGCG (UDP-glucose ceramide glucosyltransferase)
- GCC2 (GRIP and coiled-coil domain containing 2)
- ANKRD11 (ankyrin repeat domain 11)
- BIRC6 (baculoviral IAP repeat containing 6)
- PHF20 (PHD finger protein 20)
- CDH4 (cadherin 4)
- DCBLD2 (discoidin, CUB and LCCL domain containing 2)

Gene set: Binimetinib_SW 1271
Binimetinib perturbation in SW 1271 cell line (Tahoe Therapeutics)
